Liver RNA M39 Module (Orangered4) PMID26900923
Homo sapiens, Enrichr library HDSigDB Human 2021

Study: PMID:26900923
Set type: gene signatures collected for Huntington's disease research
Resource: https://www.hdinhd.org/

Genes (418):
ABHD8, ACAP3, ADAT3, ADRM1, AGAP3, ALDOA, ALG1, ALG1L2, ALKBH2, AMFR, AMIGO1, AMPD2, ANKRD10, ANKRD13B, ANKRD54, AP1G2, AP2A1, APEH, ARL16, ARL6IP4, ASAP3, ASB6, ASB8, ASCC2, ATG4D,
ATP6V0B, B4GALT3, BAD, BAX, BCL7B, BIN1, BLOC1S4, CA11, CACTIN, CAMLG, CAPN3, CARD19, CARS1, CBR1, CCDC142, CCDC97, CCM2, CCNE1, CDC25A, CDC37, CDK16, CDK9, CENATAC, CES1, CES1P1,
CHD4, CHMP7, CHRD, CIAO2B, CLTB, CMIP, CNOT3, COMTD1, CPNE2, CRYM, CSK, CSNK2B, CSRNP2, CTBP1, CTDNEP1, CTU2, CYB5R1, CYP4F3, CYTH2, DBF4, DDX23, DDX54, DHX16, DLGAP4, DNAAF5,
DNM2, DOHH, DTNB, DTX2, DUS1L, DUS3L, DVL1, DVL1P1, E4F1, EGLN1, EIF6, EMC8, EML3, EPHB6, EPN1, EXOSC6, FAM117A, FAM193B, FAM20C, FAM50A, FAM53C, FAM89B, FBL, FBRS, FBXL14,
FCSK, FEZ2, FKRP, FLOT1, FOXA3, FOXP4, FXR2, GAS2L1, GATAD2A, GDI1, GEMIN7, GPAA1, GPANK1, GPATCH3, GPN2, GRAMD1A, GSS, GTF2IRD2, GTF2IRD2B, H2AX, HAX1, HEXIM1, HINFP, HMCES, HMG20B,
HPS6, HRAS, HSF1, HSF4, HSPB6, IFITM5, IFRD2, IGHMBP2, IGSF8, ILKAP, INAFM2, INPPL1, ITGB1BP1, ITPKA, ITPKC, KCNAB3, KCP, KCTD2, KHSRP, KIAA2013, KLC1, KLC2, KMT5A, LEMD2, LENG9,
LIN37, LLGL1, LMNA, LMO4, LORICRIN, LRP10, LRP3, LRRC39, LRRC45, LRWD1, LTB4R, LTBR, LYAR, LZTS2, MAD1L1, MAP1LC3A, MAP2K2, MAP3K10, MAP3K11, MAPK8IP3, MARS1, MAST1, MAST2, MAZ, MBD3,
MBOAT7, MED17, MEPCE, MFSD2B, MGAT4B, MIER2, MIF4GD, MLF2, MMP15, MOB2, MPP1, MRPL34, MRPL38, MRPS11, MTA2, MVP, MYPOP, NCLN, NLGN2, NOC4L, NPFF, NT5C, NT5DC2, NUDC, NXF1,
NXT1, ORAI1, OTUB1, OTUD5, OTULIN, PAFAH1B3, PAGR1, PAK4, PCGF2, PCGF6, PDE4A, PDE7A, PDLIM7, PEG10, PEX6, PFKL, PFN1, PGAM2, PGP, PHF23, PIGY, PIM2, PKDCC, PKN3, PLCXD1,
PLEKHB1, PLEKHJ1, PLLP, PLOD3, PLPP2, PNPLA6, POFUT2, POLR2A, POLRMT, POMGNT2, PORCN, PPM1M, PPP1R12C, PPP1R13L, PPP1R14B, PPP2R5D, PPP5C, PRCC, PRKAG1, PRMT1, PRRC2A, PTCD1, PTOV1, PYCR3, PYGO2,
PYM1, RABAC1, RABGGTA, RAE1, RALY, RANBP3, RASGRP4, RAVER1, RBM38, RBM42, RCC2, RCE1, REC8, RELA, REXO1, RFX1, RFXAP, RHOT2, RIC8A, RMC1, RNASEH2A, RNASEK, RNF10, RNF113A, RNF126,
RNF166, RNF25, RNF31, RNF8, RNPEP, RPH3AL, RPL10A, RPP21, RPUSD3, RTKN, RUSC1, SAC3D1, SAMD1, SAMD4B, SAP30, SARS1, SART1, SART3, SAYSD1, SCAF1, SCRIB, SDHAF1, SERTAD1, SETD1A, SF3A2,
SGF29, SH2B1, SIAH2, SIN3B, SLC12A4, SLC25A2, SLC30A3, SLC3A2, SLC4A2, SLC52A1, SLC52A2, SLC61A1, SMPD1, SNAPC3, SNRNP70, SNRPB, SNTA1, SNX15, SNX25, SPACA6, SRF, SRRT, SS18L1, SSTR2, SSX2IP,
STARD3, STK16, STRN4, STUB1, SYNGR2, SZRD1, TAF4, TAX1BP3, TBC1D10B, TBC1D25, TBPL1, TCF25, TESK1, TFE3, TFEB, TFPT, THAP11, TLE6, TLNRD1, TM2D3, TMC4, TMED1, TMEM115, TMEM141, TMEM219,
TMEM234, TMEM39B, TMEM41A, TMF1, TNFRSF12A, TPRN, TRAF2, TRAPPC5, TRIM27, TRIM3, TRIM32, TRIP10, TRIP6, TRIR, TRMT112, TSC22D2, TSPYL2, TUBA1A, TUBA1B, TUBA8, TUBB6, TUSC2, UBAC2, UBE2J2, UBE2M,
UBTD1, ULK3, UNC119, UNC119B, UNG, UPF3A, USP21, USP35, VARS1, VARS2, VHL, VMO1, VPS16, VPS37B, WDR13, WDR55, WDR62, WDR70, WIZ, WNK4, YARS1, ZBTB17, ZBTB42, ZC3H10, ZC3H18,
ZCCHC9, ZDHHC14, ZDHHC18, ZFPM1, ZMIZ2, ZNF219, ZNF335, ZNF384, ZNF408, ZNF511, ZNF574, ZNF598, ZNF628, ZNF76, ZNF821, ZNHIT2, ZSCAN20, ZSWIM8
